Organism: Homo sapiens
Source: KnockTF
Method: differential expression after knockdown or knockout of a transcription factor or cofactor; direction is not given

Most changed genes, in the source's order (500):
CXCL2, CXCL8, OTUB2, YAP1, HIPK2, ANPEP, IGFBP4, SLC39A14, LAMC2, EGR1, CYP4F3, LIN28B, PURB, IFNAR1, MOAP1, CBX6, CXCL5, ODC1, SRP9, PDXK, TM4SF20, HMGN4, BET1, BLTP2, PAPPA,
MYO1C, NT5E, PNPLA6, CCNG1, ITGA3, YPEL5, BAMBI, OXR1, NCOR2, ITPR3, TMEM158, GCLM, CAPNS1, NSMCE2, ITGB4, LINC00312, PLCD3, ADCY9, SLC38A6, CA2, ETV4, KCNK1, ST3GAL1, SFRP1, KCNK9,
SLC2A4, MC1R, IGF2BP2, FOXM1, SPRY2, CNOT3, CHRNB1, WEE1, CTPS1, GIT1, SQLE, PCSK5, NLK, ADAT1, RGS2, IGFBP2, PGM2L1, FSCN1, GEMIN2, NEUROD2, AGO2, EIF1B, PAIP2, ARPC3, DNM1,
THBS1, CCDC28A, CYP1B1, CD59, SCG5, CBFB, ISOC1, PPOX, SLC5A6, NAP1L4, TNFRSF10D, LACTB, G6PD, CIAO2A, CLDN7, RAB9A, ITGA2, ADIPOR2, CDCA2, TNFRSF25, VASP, DENND10, CDC37L1, RP2, GADD45B,
DNAJB9, ZFAND6, CFAP36, GRAMD1A, MORC4, ZCCHC9, FGB, ATP6V0A1, MMP13, MSX1, CHAC2, SLC38A2, KLHL20, CEACAM6, JPT1, CD68, BAAT, E2F7, FBXL19, RHOU, FOXP2, PTDSS1, RSRC1, EIF5A, LY6E,
GCA, NRP1, ATP1A1, APOO, SRRM2, CLASP1, CPT2, SLC9A2, PDE8B, CABLES1, SLC2A1, MSH4, STX1A, COMMD8, NT5C3A, NABP2, BFSP1, MMP24, GOT1, GNG10, S100A16, TCP10L2, CASP8AP2, TNFRSF1A, ARHGEF18,
CHTF18, LIPI, GP9, RAD51D, BRF2, B3GNT3, CPA4, SYPL1, AP3S1, KIF1A, CHML, NFIX, MEGF8, RAB3IL1, AQP12A, GLRX, LZTS1, FZD6, STX3, SECTM1, TFPI, PPP2R2C, DNAJB11, DDX3X, DENND4C,
NFIB, KRT18, PXN, CHUK, VIM, LPL, PON2, DLD, POLRMT, ITGB5, SOX4, AP1G1, ARMC7, CEP72, ARID4A, AUH, VAT1, CCDC106, ZNF675, RPS23, CDKN1B, SEC23A, TUBB2B, ABLIM3, ADAMTSL2,
PYGB, RAP1GAP, PLK2, AP2B1, WASF2, MCEE, CACYBP, PPP3R1, ITGA10, ITSN2, SLC12A7, PGM3, CIRBP, MPHOSPH6, XAGE5, ST3GAL5, FLJ45983, PCGF2, ARF4, ZMYM6, CKAP4, EXTL3, CORO1C, CDH11, POFUT4,
SIRT4, UCHL5, NEK6, FBXO8, MYBPC2, FOXA3, CENPK, POLR1B, NT5DC2, BTBD2, SNX16, DNAL4, FASTKD3, TMEM144, GLA, NCOA7, SCRN1, BST1, FBN2, TPX2, NECAP1, MTA1, GP6, CNOT8, PLEK2,
HS3ST3B1, H4C12, FRMD4A, SDCCAG8, CCNDBP1, CLPTM1, PDPR, DNAJB4, SH3GLB2, CYP24A1, PPP1R14B, UCN2, RBM6, PACS1, CDV3, CXCL6, SHB, CASZ1, SRFBP1, RAB31, INPP5A, CCND1, HMX2, PRDX3, POLR2D,
TRIB1, PRNP, HS1BP3, SLC4A2, TFB1M, PAK4, FAABTP, KIF21A, SLC25A37, NME7, SLC7A5, THAP10, SH3RF2, DDIT4L, METTL6, NDRG4, NCK1, UGT2B7, POR, MCTP2, ANAPC13, SH3BGRL2, GFM2, BLK, LDLRAD3,
YWHAZ, DCT, MT2A, SLC6A17, SH2D1B, EIF4E3, SYTL1, ELOVL1, TMEM38B, COLEC10, CDC5L, PI4K2B, NECTIN2, POLR2K, DTWD1, SFXN1, CETN3, CASC3, RIT1, KRT8, MARCKS, PCLAF, EIF2AK4, CES2, HMGCR,
SLC20A1, NABP1, OR5AC2, PCBD1, SACK1H, EARS2, SHMT1, PPP6C, ASNSD1, SPRR3, MICAL2, NFE2L3, PPP4R1, SH3BGR, PODXL, VPS54, TSC22D1, ABCC1, TRIM65, STIP1, RNF126, C5, HEATR5B, PIR, POLM,
GTF3A, DGKE, SLC35B4, NXN, SMG5, RAB12, TMOD1, CA8, FHL3, NT5M, HMOX1, GTF3C5, VAMP5, UFM1, LRRC19, UTP11, SCHIP1, GMCL1, IFT74, BOLA2, ADCY1, KITLG, DCTN5, SACM1L, DACT3,
RXRA, ETS2, HMMR, ZC3HAV1, VAMP2, MOCS2, KIAA0319, SPTBN5, GAL, FGFR4, RNASE11, ANGPTL4, NEDD1, ITPK1, DPP9, TPD52L2, SH3GL2, CCDC112, CYFIP1, SERPINA12, MALL, WBP4, UQCRC1, LYSMD2, EPN1,
ZNF559, CDC25B, KLHL1, GLRA1, TRIM24, XRN1, TBCC, PRSS23, TAF15, L3MBTL4, HAGH, SEMA3C, FLNA, ENO2, AP1S3, PMAIP1, LAMA5, DAOA, CLEC9A, VAV3, PREP, AMMECR1, SLAMF9, GOT2, PRKCA,
PKN2, RABL3, PSG2, ADGRA3, EMP1, AP1S2, SUPT5H, DOK2, IL2RB, PMCHL1, GRPEL1, ACTN4, SATB2, E2F1, INHBA, UBALD2, RFX5, PIPOX, MIER1, FHOD1, RAB4B, RPS6KB2, HINT3, HPS3, HMGB3,
BAK1, PLD5, RBM15, NLRP10, SPC25, NPLOC4, COG4, CCK, NSUN4, IGSF9B, SCN3A, HOXA5, IDH3G, EMC6, MT1F, CERK, DCK, TRAM2, GPR148, DHCR24, ABCC4, SETX, CNTNAP2, VPS35, LRP1B,
RASGRF2, PRPF3, MRPS2, ZNF792, ANKH, GNB1, IFNGR2, KCNG4, DNAJC7, RAB3B, ISL2, MYH9, ATP6V1H, GCN1, VPS33A, ACAT1, FRMD6, ARSG, SBSN, IFNGR1, ZNF703, FIGNL1, CCR10, PDZD7, CDC26

Perturbed factor: YBX1 (DataSet_01_63)
